Organism: Homo sapiens
Source: Harmonizome dataset Tahoe Therapeutics Tahoe 100M Perturbation Atlas
Set type: drug perturbation
Association: gene-drug perturbation associations by differential expression of gene following drug perturbation
Measurement: gene expression by RNA-seq

Increased expression (100):
VGF, PTCHD4, MDM2, GDF15, AKAP12, POLR2A, HSP90B1, HSPA5, NAMPT, FMN1, PDIA4, SLC5A3, IGFBP5, KDM5B, PRKRIP1, REV3L, IGFBP3, SFTPA2, WSB1, CD109, CANX, DCBLD2, TIMP3, HLA-E, JUN,
FRMD4A, SDC2, RGS12, DDB2, STAT3, HMGA2, HLA-B, CAMSAP2, PTPRG, RBM39, EIF4H, CALR, ZMAT3, EGR1, NFE2L1, ITGB8, ZC3H7A, RABGEF1, NPM1, RPS2, FOSB, GOLGA4, PTGS2, LRRC23, PARVB,
IQGAP1, TEX14, STXBP1, PPP1R15A, BNIP3, GCC2, ERRFI1, SERINC5, IFRD1, ABL2, BZW1, MAP1LC3B, ELL2, RRM2B, PRRC2C, BCL6, BHLHE40, CD74, PTTG1IP, A2M, SLC9A1, GTF2B, TAFA2, RAB7A, TPM3,
PLK2, TANC1, MMP14, SVIL, SEC24A, FTH1, KDM7A, SSH1, HLA-A, YBX3, EP300, SOX4, GOLGB1, EFR3B, VCL, PI15, ARID4B, TRA2A, CLIP1, ZKSCAN1, RB1CC1, FBXO7, IL1RAP, MXI1, VMP1

Decreased expression (100):
- MT2A (metallothionein 2A)
- GAPDH (glyceraldehyde-3-phosphate dehydrogenase)
- FN1 (fibronectin 1)
- NLGN1 (neuroligin 1)
- CENPF (centromere protein F)
- IMMP2L (inner mitochondrial membrane peptidase subunit 2)
- NAV2 (neuron navigator 2)
- VIM (vimentin)
- MAGI2 (membrane associated guanylate kinase, WW and PDZ domain containing 2)
- POTEF (POTE ankyrin domain family member F)
- ASPH (aspartate beta-hydroxylase)
- ERO1A (endoplasmic reticulum oxidoreductase 1 alpha)
- TOP2A (DNA topoisomerase II alpha)
- TMSB10 (thymosin beta 10)
- SERPINE2 (serpin family E member 2)
- NDRG1 (N-myc downstream regulated 1)
- TAGLN2 (transgelin 2)
- MACROD2 (mono-ADP ribosylhydrolase 2)
- NUCKS1 (nuclear casein kinase and cyclin dependent kinase substrate 1)
- TMEM178B (transmembrane protein 178B)
- PRELID2 (PRELI domain containing 2)
- MT1X (metallothionein 1X)
- NAV1 (neuron navigator 1)
- HIVEP3 (HIVEP zinc finger 3)
- MDGA2 (MAM domain containing glycosylphosphatidylinositol anchor 2)
- CDK14 (cyclin dependent kinase 14)
- PTK2 (protein tyrosine kinase 2)
- CHSY1 (chondroitin sulfate synthase 1)
- ASPM (assembly factor for spindle microtubules)
- PCDH7 (protocadherin 7)
- ACTG1 (actin gamma 1)
- SRPK2 (SRSF protein kinase 2)
- LINGO2 (leucine rich repeat and Ig domain containing 2)
- MEF2A (myocyte enhancer factor 2A)
- TMTC2 (transmembrane O-mannosyltransferase targeting cadherins 2)
- PDE4D (phosphodiesterase 4D)
- PPFIA4 (PPFI scaffold protein A4)
- RBMS3 (RNA binding motif single stranded interacting protein 3)
- ATXN1 (ataxin 1)
- LOC112694756 (uncharaterized LOC112694756)
- PABPC1 (poly(A) binding protein cytoplasmic 1)
- MKI67 (marker of proliferation Ki-67)
- CD44 (CD44 molecule (IN blood group))
- GBE1 (1,4-alpha-glucan branching enzyme 1)
- EGLN3 (egl-9 family hypoxia inducible factor 3)
- NPAS2 (neuronal PAS domain protein 2)
- FYN (FYN proto-oncogene, Src family tyrosine kinase)
- ICAM1 (intercellular adhesion molecule 1)
- EPS8 (EGFR pathway substrate 8, signaling adaptor)
- CALD1 (caldesmon 1)
- TNNC1 (troponin C1, slow skeletal and cardiac type)
- CAV1 (caveolin 1)
- IFITM3 (interferon induced transmembrane protein 3)
- LGALS1 (galectin 1)
- AGAP1 (ArfGAP with GTPase domain, ankyrin repeat and PH domain 1)
- ANKRD12 (ankyrin repeat domain 12)
- HMGA1 (high mobility group AT-hook 1)
- NBAS (NBAS subunit of NRZ tethering complex)
- TANC2 (tetratricopeptide repeat, ankyrin repeat and coiled-coil containing 2)
- DCT (dopachrome tautomerase)
- SNTB1 (syntrophin beta 1)
- SPTBN1 (spectrin beta, non-erythrocytic 1)
- SGO2 (shugoshin 2)
- LEF1 (lymphoid enhancer binding factor 1)
- BPNT2 (3'(2'), 5'-bisphosphate nucleotidase 2)
- SMC4 (structural maintenance of chromosomes 4)
- SCLT1 (sodium channel and clathrin linker 1)
- ARL6IP1 (ARL6 interacting reticulophagy regulator 1)
- NEGR1 (neuronal growth regulator 1)
- NHSL1 (NHS like 1)
- HNRNPA2B1 (heterogeneous nuclear ribonucleoprotein A2/B1)
- IFITM1 (interferon induced transmembrane protein 1)
- MBNL1 (muscleblind like splicing regulator 1)
- CABIN1 (calcineurin binding protein 1)
- LDHA (lactate dehydrogenase A)
- TPD52 (tumor protein D52)
- RPL19 (ribosomal protein L19)
- CENPE (centromere protein E)
- TBL1XR1 (TBL1X/Y related 1)
- ST6GALNAC3 (ST6 N-acetylgalactosaminide alpha-2,6-sialyltransferase 3)
- SEPTIN7 (septin 7)
- PGK1 (phosphoglycerate kinase 1)
- GALNT18 (polypeptide N-acetylgalactosaminyltransferase 18)
- PDE4B (phosphodiesterase 4B)
- MAML2 (mastermind like transcriptional coactivator 2)
- CHD1L (chromodomain helicase DNA binding protein 1 like)
- SMAD3 (SMAD family member 3)
- MKLN1 (muskelin 1)
- EHBP1 (EH domain binding protein 1)
- TRIM2 (tripartite motif containing 2)
- IQGAP3 (IQ motif containing GTPase activating protein 3)
- EYA1 (EYA transcriptional coactivator and phosphatase 1)
- RFX7 (regulatory factor X7)
- SETD5 (SET domain containing 5)
- PHC2 (polyhomeotic homolog 2)
- VDAC1 (voltage dependent anion channel 1)
- ACTN4 (actinin alpha 4)
- KMT2C (lysine methyltransferase 2C)
- KIF14 (kinesin family member 14)
- KCNQ5 (potassium voltage-gated channel subfamily Q member 5)

Gene list: Idarubicin (hydrochloride)_C32
Idarubicin (hydrochloride) perturbation in C32 cell line (Tahoe Therapeutics)
